Experiment: GATA2 SIRNA LNCAP HUMAN GSE38393 RNASEQ UP
Species: Homo sapiens
Database: ChEA3 benchmark signatures
Content: genes that go up after a single transcription factor is knocked out, knocked down or overexpressed (GEO study)

Genes (411):
AARS1, ABCA2, ABCA3, ABR, ACADSB, ACADVL, ACAT1, ACO2, ACSL3, ACTB, ACTG1, ACTN4, ADAM10, ADAM15, ADAM9, ADAR, ADD1, ADGRG6, ADGRL1, AGPAT3, AGRN, AGTRAP, ALCAM, ALDH6A1, ALDH9A1,
ALDOA, AMFR, ANK3, ANKHD1, ANXA7, AP1M2, AP2A1, AP2A2, APEH, APLP2, APP, ARG2, ARHGEF12, ATP13A1, ATP5F1A, ATP5F1D, ATP6AP1, ATP6V0C, ATP8B1, ATPAF1, ATRN, B3GAT3, BAG6, BCAP31, BCAT2,
BLOC1S6, BSG, BZW1, CAND1, CANX, CAPN2, CBFA2T2, CBS, CBX4, CD151, CD63, CD9, CD99, CDC42BPB, CERS2, CERS4, CFL1, CHCHD2, CIB1, CIRBP, CKB, CLCN3, CLDN7, CLIC1, CLTC,
CLU, CLUH, CNOT12, COBLL1, COL6A1, COX5A, COX8A, CTBP1, CTSB, CTSD, CTSF, CTSH, CUTA, CYB561, CYB5R3, DBT, DCAF7, DCXR, DDIT4, DDR1, DHRS13, DHRS7, DICER1, DMXL1, DNAJB2,
DNAJC5, DPP7, DVL1, ECH1, ECHS1, EEF1A2, EEF1D, EEF2, EFNA3, EIF4H, EMC10, EME2, ENPP5, EPHX1, ERBB2, ERGIC3, ERLIN2, ETFA, ETFB, FAAP100, FADS2, FBRS, FBXL17, FBXO9, FBXW5,
FDPS, FGFRL1, FLNB, FOLH1, FTH1, FYRD1, FZR1, GABARAP, GANAB, GAPDH, GASK1B, GDF15, GDI1, GHITM, GNAS, GNB1, GNB2, GNS, GOLM2, GPAA1, GPS1, GPX1, GPX4, GRINA, GSE1,
GUCD1, GUK1, H2AJ, H3-3B, HACD3, HACL1, HADHA, HADHB, HDLBP, HECTD1, HNRNPA2B1, HNRNPL, HNRNPU, HOMER2, HOXB13, HPN, HSP90AA1, HSP90B1, HSPA1B, HSPA4, HSPA5, HSPA9, HSPB1, IARS2, IDH3G,
IER2, INSIG1, INTS1, IRF2BPL, ITM2B, IVD, JUN, JUND, JUP, KIF1C, KIFC2, KRT8, LAMA5, LAMC1, LAMP1, LAMP2, LASP1, LGMN, LIMCH1, LMAN2, LONP1, LONP2, LRP10, LRPAP1, LRRC58,
LSS, LTBP3, LTBR, MACROH2A1, MAN1B1, MAN2B2, MAZ, MBOAT7, MDH2, METRN, MIDN, MIGA1, MKNK2, MLF2, MMP24OS, MRFAP1, MTCH1, MTHFR, MTRNR2L12, MTRNR2L6, MXRA8, MYH10, MYH9, MYL12B, MYL6,
MYO1D, MYO1E, MYO6, MZT2B, NAPRT, NAPSA, NARS1, NCAM2, NDFIP1, NDUFAF3, NDUFB4, NDUFV1, NEU1, NFIX, NME3, NPDC1, NUCKS1, OAZ1, OCLN, OPLAH, PCDH11Y, PDIA3, PEBP1, PEG3, PEX10,
PFKL, PFN1, PGAM4, PHF12, PHKB, PIEZO1, PIGQ, PIGT, PIK3CD, PKP4, PLD3, PLEC, PLEKHB1, PLEKHB2, PLEKHH3, PLGRKT, PLPPR2, PLXNB2, PNPLA6, POLR2E, POLR2L, PPDPF, PPIA, PPP1CB, PPP2R1A,
PRDX2, PRDX5, PRKACB, PRKD1, PROM2, PRPF19, PRPF6, PSAT1, PSMC5, PSMD8, PTOV1, PTPRF, PYGB, QSOX1, RAB11A, RAB1B, RAB6A, RAMP1, RANBP2, RASSF3, RBM47, RDH11, REEP3, REEP5, RELCH,
RERE, RGL2, RHOA, RIC8A, RNF187, RPL18, RPL36, RPL8, RPLP1, RPN2, RPS15, RPS2, S100A9, SARAF, SBNO2, SCAMP4, SCAND1, SDF4, SDHC, SELENBP1, SERF2, SERINC1, SERINC3, SERINC5, SETD7,
SEZ6L2, SF3B2, SIAE, SKP1, SLC22A5, SLC25A11, SLC25A3, SLC25A6, SLC30A4, SLC33A2, SLC38A10, SLC3A2, SLC44A4, SLC50A1, SLC75A1, SLC9D1, SMPD1, SNRNP200, SNRPN, SON, SPATA20, SPCS1, SPECC1, SPINT1, SPON2,
SQSTM1, SREBF1, SRP14, ST13, STEAP1, STEAP2, STIM1, STUB1, SUCLG2, SYNGR2, SYT7, TANC1, TAPBP, TBC1D9B, TBX3, TCF25, TECR, TFRC, TLE5, TM7SF2, TM9SF2, TM9SF3, TMBIM6, TMC4, TMED10,
TMEM205, TMEM259, TMEM63B, TMEM87A, TMX2, TNRC18, TNRC6B, TOMM20, TRIM28, TSPYL1, TUBA1C, TUBA4A, TUBB4B, TWF1, UBA1, UBB, UBE2D3, UBXN6, UHMK1, UQCRC1, USF2, USP9Y, VCP, VWA1, WBP2,
WDR1, WDR26, WSB2, XPOT, YAP1, YWHAE, YWHAZ, ZBTB7B, ZNF217, ZNF680, ZYX
